# LJP006 A549 24H-AZD-5438-10

Organism: Homo sapiens
Source: Enrichr library LINCS L1000 Chem Pert
Set type: genes differentially expressed after treatment with a drug or compound
Resource: https://clue.io/

Up-regulated or higher (148):
- RNF128 (ring finger protein 128)
- WIF1 (Wnt inhibitory factor 1)
- GPM6B (glycoprotein M6B)
- COL1A2 (collagen type I alpha 2 chain)
- RCAN1 (regulator of calcineurin 1)
- VDAC1 (voltage dependent anion channel 1)
- SSR4 (signal sequence receptor subunit 4)
- IGFBP7 (insulin like growth factor binding protein 7)
- EIF5A (eukaryotic translation initiation factor 5A)
- TTC3 (tetratricopeptide repeat domain 3)
- ITM2A (integral membrane protein 2A)
- BHLHE40 (basic helix-loop-helix family member e40)
- ORM1 (orosomucoid 1)
- ZNF91 (zinc finger protein 91)
- CFB (complement factor B)
- SERPINA5 (serpin family A member 5)
- PERP (p53 apoptosis effector related to PMP22)
- GPNMB (glycoprotein nmb)
- TF (transferrin)
- EXPH5 (exophilin 5)
- RBP1 (retinol binding protein 1)
- ISG15 (ISG15 ubiquitin like modifier)
- ENPP2 (ectonucleotide pyrophosphatase/phosphodiesterase 2)
- F8 (coagulation factor VIII)
- MT1F (metallothionein 1F)
- FMO2 (flavin containing dimethylaniline monoxygenase 2)
- STC1 (stanniocalcin 1)
- SLC25A14 (solute carrier family 25 member 14)
- TMPRSS3 (transmembrane serine protease 3)
- ID4 (inhibitor of DNA binding 4)
- PLAT (plasminogen activator, tissue type)
- MAN1C1 (mannosidase alpha class 1C member 1)
- ATF3 (activating transcription factor 3)
- COL18A1 (collagen type XVIII alpha 1 chain)
- SCD5 (stearoyl-CoA desaturase 5)
- PROS1 (protein S)
- CP (ceruloplasmin)
- CRP (C-reactive protein)
- VAT1 (vesicle amine transport 1)
- MAGEA6 (MAGE family member A6)
- EFEMP1 (EGF-like fibulin extracellular matrix protein 1)
- TPP1 (tripeptidyl peptidase 1)
- SORT1 (sortilin 1)
- CAMK2N1 (calcium/calmodulin dependent protein kinase II inhibitor 1)
- PRSS21 (serine protease 21)
- ALB (albumin)
- HP (haptoglobin)
- PRDX2 (peroxiredoxin 2)
- IFITM1 (interferon induced transmembrane protein 1)
- TSPAN7 (tetraspanin 7)
- PLVAP (plasmalemma vesicle associated protein)
- DKK3 (dickkopf Wnt signaling pathway inhibitor 3)
- CPE (carboxypeptidase E)
- ASPN (asporin)
- CFI (complement factor I)
- MPPED2 (metallophosphoesterase domain containing 2)
- ICAM1 (intercellular adhesion molecule 1)
- MXRA7 (matrix remodeling associated 7)
- VTCN1 (V-set domain containing T cell activation inhibitor 1)
- NR4A2 (nuclear receptor subfamily 4 group A member 2)
- MT1E (metallothionein 1E)
- ADAMTS1 (ADAM metallopeptidase with thrombospondin type 1 motif 1)
- BACE2 (beta-secretase 2)
- EGR3 (early growth response 3)
- AMFR (autocrine motility factor receptor)
- NDN (necdin, MAGE family member)
- CD47 (CD47 molecule)
- CD59 (CD59 molecule (CD59 blood group))
- EPAS1 (endothelial PAS domain protein 1)
- SCP2 (sterol carrier protein 2)
- PPT1 (palmitoyl-protein thioesterase 1)
- FOSB (FosB proto-oncogene, AP-1 transcription factor subunit)
- RARRES2 (retinoic acid receptor responder 2)
- PRKAR2B (protein kinase cAMP-dependent type II regulatory subunit beta)
- MEIS2 (Meis homeobox 2)
- ZSCAN18 (zinc finger and SCAN domain containing 18)
- CAV2 (caveolin 2)
- BEX4 (brain expressed X-linked 4)
- DLX2 (distal-less homeobox 2)
- REEP5 (receptor accessory protein 5)
- KIF5C (kinesin family member 5C)
- MDFIC (MyoD family inhibitor domain containing)
- ALDH5A1 (aldehyde dehydrogenase 5 family member A1)
- SERPING1 (serpin family G member 1)
- C1orf54 (chromosome 1 open reading frame 54)
- GPM6A (glycoprotein M6A)
- AQP1 (aquaporin 1 (Colton blood group))
- MUC1 (mucin 1, cell surface associated)
- SLPI (secretory leukocyte peptidase inhibitor)
- C3 (complement C3)
- TKTL1 (transketolase like 1)
- EPCAM (epithelial cell adhesion molecule)
- TSPAN13 (tetraspanin 13)
- VWA5A (von Willebrand factor A domain containing 5A)
- SHANK2 (SH3 and multiple ankyrin repeat domains 2)
- FLT1 (fms related receptor tyrosine kinase 1)
- CAV1 (caveolin 1)
- LEPR (leptin receptor)
- ADH1B (alcohol dehydrogenase 1B (class I), beta polypeptide)
- PCSK6 (proprotein convertase subtilisin/kexin type 6)
- CXCL13 (C-X-C motif chemokine ligand 13)
- CCN1 (cellular communication network factor 1)
- SERPINA3 (serpin family A member 3)
- NMU (neuromedin U)
- GSTM3 (glutathione S-transferase mu 3)
- TIMP3 (TIMP metallopeptidase inhibitor 3)
- NEBL (nebulette)
- ATP5ME (ATP synthase membrane subunit e)
- COL6A3 (collagen type VI alpha 3 chain)
- TMSB15A (thymosin beta 15A)
- IFITM2 (interferon induced transmembrane protein 2)
- PLEKHB1 (pleckstrin homology domain containing B1)
- AGT (angiotensinogen)
- WLS (Wnt ligand secretion mediator)
- LEF1 (lymphoid enhancer binding factor 1)
- GPX3 (glutathione peroxidase 3)
- LAMP2 (lysosome associated membrane protein 2)
- BHMT2 (betaine--homocysteine S-methyltransferase 2)
- SERPINE1 (serpin family E member 1)
- SPINT1 (serine peptidase inhibitor, Kunitz type 1)
- CDKN1C (cyclin dependent kinase inhibitor 1C)
- CTSO (cathepsin O)
- GUCY1A1 (guanylate cyclase 1 soluble subunit alpha 1)
- LTBP1 (latent transforming growth factor beta binding protein 1)
- FGF13 (fibroblast growth factor 13)
- PEG3 (paternally expressed 3)
- SELENOP (selenoprotein P)
- MAGEA3 (MAGE family member A3)
- CEP70 (centrosomal protein 70)
- SLIT2 (slit guidance ligand 2)
- NREP (neuronal regeneration related protein)
- IFI6 (interferon alpha inducible protein 6)
- IL1R1 (interleukin 1 receptor type 1)
- IGFBP5 (insulin like growth factor binding protein 5)
- EGR1 (early growth response 1)
- CALD1 (caldesmon 1)
- SULF1 (sulfatase 1)
- CBS (cystathionine beta-synthase)
- GHR (growth hormone receptor)
- CPVL (carboxypeptidase vitellogenic like)
- EMP1 (epithelial membrane protein 1)
- ADIRF (adipogenesis regulatory factor)
- FOLR1 (folate receptor alpha)
- RGS5 (regulator of G protein signaling 5)
- THY1 (Thy-1 cell surface antigen)
- ADD3 (adducin 3)
- SMARCA4 (SWI/SNF related BAF chromatin remodeling complex subunit ATPase 4)
- CADM1 (cell adhesion molecule 1)

Down-regulated or lower (75):
ADGRG2, ADO, AKR1B10, AKR1C3, ALDH1A1, ALDH3A1, ATP1B1, AURKA, BASP1, BLMH, BTG1, CA12, CCNA2, CCNB2, CDC20, CDC25B, CEBPB, CEP15, CSTA, CTBP2, CYP1B1, DDIT4, DDX10, DDX52, DKK1,
DLGAP5, DNAJA1, DNAJB1, FBL, GEMIN4, GLOD4, GTPBP8, HMGCS1, HMOX1, HPGD, HSP90AA1, HSPA1A, HSPA2, HSPA8, HSPH1, IGFBP4, IRS2, KEAP1, KIF20A, KPNA2, MED1, MELK, MSMB, MYBPC1, NOL11,
NOP56, NUP62, NUP85, PCNA, PIP4K2B, POLE2, PSMD11, PSMD12, RAB4A, RAE1, RFC3, RGS2, RIOX1, RNPS1, S100A6, SRC, TIMM9, TLE1, TMPO, TOP2A, TSKU, UBE2C, USP1, USP22, USP7
